Set: CADM1
Species: Homo sapiens
Database: Harmonizome dataset LINCS L1000 CMAP CRISPR Knockout Consensus Signatures
Description: cell adhesion molecule 1.  (NCBI Entrez Gene Database, 23705)
Link: https://ncbi.nlm.nih.gov/gene/23705
Set type: gene perturbation
Association: gene-gene associations by differential expression of gene A following perturbation of gene B
Measurement: gene expression by L1000 assay

Increased expression (250):
DNAJA3, RPS4Y1, MAP7, AZGP1, ADO, SLC38A1, ACSL1, QPCT, CPB1, PLAAT3, SH3BGRL, MGLL, RBM47, CA2, CXCL9, MBOAT7, ARNT2, APLP2, AMIGO2, PDGFC, NOTCH2NLA, DEGS1, CCNG2, SC5D, ARHGAP29,
SLC1A1, VNN1, TOX3, NOTCH2, SDC4, PLA2G7, NVL, CD40, CLGN, SKIC2, GPX3, ELOVL5, ANXA4, PRKCZ, CST6, GAL, CXCL10, FXYD2, LDOC1, ABCC4, NXN, PLAAT4, CCL19, DSE, BASP1,
DAPK1, APOD, SGK1, PHACTR2, BAD, LGALS2, CTBP2, PFKM, SOD2, DNAJC12, SULT1C2, TBC1D9, SLC7A8, KRT7, PXDC1, PDE10A, NNMT, TACSTD2, CRP, PERP, CLDN1, REC8, TMEM165, SLC38A2, HOXB2,
OSBPL10, PAEP, CHI3L1, STK26, FN1, NPY, C2CD2, PPP3CA, IDO1, SEPTIN10, CELF1, SLC3A1, NEAT1, HAL, NBPF10, CP, UGT2B28, COL4A5, EPHB6, SPINK2, SHROOM2, SCUBE2, EIF1AY, GALNT7, GULP1,
ITGA3, CD46, SLC34A2, EDRF1, TBC1D8, CPE, HLA-DQA1, PKD2, CAMKK2, EIF3B, HTATIP2, NAPA, TFPI2, MEIS1, PGRMC2, HPN, NPTX2, PRKCB, ETNK1, SIK3, PTPN3, ERBB3, AKR1C1, PPP1R1A, KCNS3,
DEPTOR, MLPH, PIEZO1, KDM5D, AKR1C3, GRB14, IGSF6, SPINK1, NFE2, GLS, FADS3, ATP1B1, RERE, FRY, CDC34, MYC, CHAC1, RHOD, NUDT9, TMPRSS4, CPM, TNFAIP2, HCRT, KLK5, PLCXD1,
PRKAR2B, SGMS1, TSPAN12, NMU, ALDH2, BICC1, TPSAB1, GLA, KLK2, TRIO, TNFSF10, WASHC4, ITPR3, CRISP3, CTSA, STIP1, RAB3B, ULK1, GUSB, TMPRSS2, ELF4, SLC20A1, HSD17B2, OAZ3, UBR4,
ANKRD10, NPY1R, KIF5B, PAWR, GADD45A, BRD4, HERPUD1, ACP3, PON3, SOAT1, NRGN, PPL, CASP8, CYP1B1, P4HB, REEP1, GNA11, HABP2, HAUS3, VIM, SPRED2, LY75, PACSIN2, SFTPB, MSMB,
CRYM, NUMA1, ACVR1, AKR1C2, WTAP, MICAL2, RABEP2, FGFR1, MOCOS, DNMT1, NAXD, MMP2, SIGLEC15, MGRN1, PDZK1, TES, TNFAIP8, ZNF91, SFTPA2, GOLM1, TDO2, NRBF2, C4BPA, CCNL2, STK39,
RPL10, PLPP2, NUP58, EHBP1L1, MET, TOP6BL, SMUG1, IMPA2, EMP3, FKBP4, SUCO, GNMT, TM4SF4, VPS37C, GSTP1, TGM2, LAMB3, AMDHD2, LRPAP1, RTN4, NIT1, SHMT2, PLD3, CDS1, OTUD4

Decreased expression (249):
FCGBP, S100P, RCAN1, SLC5A6, HEY1, S100A8, GPM6B, PI3, PLS3, S100A7, METRN, NEBL, ID3, IFI27, OLFM4, DKK1, CXCL12, IGFBP2, HSPB1, XIC, ACKR3, NRN1, ACTA2, KRT13, MAB21L2,
IFITM1, RNASET2, CSTA, BAMBI, ID4, CCN2, PSMD4, TCN1, NTRK2, XPO7, S100B, S100A9, SPARC, SRGN, GPX2, FGFBP1, CRABP1, CRELD2, FABP1, PADI2, ABCG2, LGALS13, HMGCS1, FABP5, ADH5,
FAR2, MEN1, MMP12, OPHN1, PTPRZ1, DLK1, IGFBP5, TOX, PLP1, GYPC, CD93, CLEC2B, MSX1, IL2RG, ALOX5AP, TSPAN7, CEACAM1, CD69, PCOLCE2, CEMIP, HSD11B2, MAP2K6, MGP, ROBO1, LAPTM5,
ASS1, CALB1, CEACAM7, KLF9, SCD5, MAL, SELENBP1, GNA13, ADD3, PODXL, STOM, PTGER4, MAGEA3, PLPBP, AOC1, PRKCA, FABP7, SLA, CX3CL1, NES, AKAP12, CST7, TFF1, CHD7, IFITM2,
PTCH1, PRKCQ, GOLGA8H, EDNRB, CEACAM5, DOK5, PMP2, CTNNA2, PNMA2, LYZ, TUBB2B, SPINK4, S1PR1, LY6D, GIMAP6, COL6A3, TGFBR2, MAGEA12, LCP2, PRRX1, SELE, MT1X, PDE4B, IGFBP4, SYT1,
TAF9B, AKT3, PITX3, CLCA1, FAM107A, FERMT1, SRPX2, FCGR2A, BGN, GPA33, REG3A, LAMA4, CD96, KRT20, PIR, PKIA, NMRK1, CD248, EFEMP1, SCAMP1, ALDH5A1, SPRR1B, CXCL5, VEGFD, CD200,
PLCG1, FGFR4, SERPINB5, EDN1, NID1, RARRES1, RRS1, COL1A2, ZIC1, HCLS1, NR2F1, MEG3, C1QA, ASAP2, SAMSN1, IFITM3, KRT6A, ETHE1, IL13RA2, ITM2C, MMP3, FLI1, DCUN1D4, DEFA5, PRR5L,
DSG3, COL21A1, CXCL8, GPHN, FBXO11, LMCD1, SPRR3, TYROBP, LAIR1, TPBG, SLC16A1, HTR2B, ASCL1, BBOX1, CAMK2N1, EXOC5, PDIA3, PCYOX1L, CLTB, SULF1, HBB, PTHLH, MTUS1, CNTN1, CFI,
TNFAIP3, ITM2A, SNCA, RGS1, CD53, SMAGP, OSTF1, TRIM16, KRT15, NR1D2, MPPED2, KLF7, TMEM176A, MOXD1, CRABP2, ACOX2, ADORA2B, C3AR1, SYT11, THBS2, PTPRN2, C1QBP, GGH, KCNJ2, ERAP2,
F12, ATP10B, TM6SF1, RGS4, LDB2, FGF1, TMEM47, PLN, RAB23, GAP43, C1QB, SLC12A2, DYNC1I1, GMFG, CD3D, ALDOC, DUSP22, ISG20, ANXA1, SPARCL1, TFDP1, MUC2, LPAR6, SLC2A3
